LJP008 MCF7 24H-PD-0325901-0.12
Homo sapiens, Enrichr library LINCS L1000 Chem Pert

Set type: genes differentially expressed after treatment with a drug or compound
Resource: https://clue.io/

Up-regulated or higher (33):
- ACKR3 (atypical chemokine receptor 3)
- ADAM28 (ADAM metallopeptidase domain 28)
- ANK3 (ankyrin 3)
- CCN3 (cellular communication network factor 3)
- DKK1 (dickkopf Wnt signaling pathway inhibitor 1)
- DNAJB2 (DnaJ heat shock protein family (Hsp40) member B2)
- ELF5 (E74 like ETS transcription factor 5)
- ENPP4 (ectonucleotide pyrophosphatase/phosphodiesterase 4)
- FGFR2 (fibroblast growth factor receptor 2)
- GHR (growth hormone receptor)
- GPER1 (G protein-coupled estrogen receptor 1)
- H1-2 (H1.2 linker histone, cluster member)
- H2BC5 (H2B clustered histone 5)
- HEBP1 (heme binding protein 1)
- HOXC6 (homeobox C6)
- IFIT1 (interferon induced protein with tetratricopeptide repeats 1)
- KLHL9 (kelch like family member 9)
- LOX (lysyl oxidase)
- LRP2 (LDL receptor related protein 2)
- MAOB (monoamine oxidase B)
- MTSS1 (MTSS I-BAR domain containing 1)
- MYL9 (myosin light chain 9)
- NDRG1 (N-myc downstream regulated 1)
- OBSL1 (obscurin like cytoskeletal adaptor 1)
- PDZK1 (PDZ domain containing 1)
- PERP (p53 apoptosis effector related to PMP22)
- RBP1 (retinol binding protein 1)
- SERPINI1 (serpin family I member 1)
- SLC4A4 (solute carrier family 4 member 4)
- TIMP3 (TIMP metallopeptidase inhibitor 3)
- TYRP1 (tyrosinase related protein 1)
- VDAC1 (voltage dependent anion channel 1)
- WFDC1 (WAP four-disulfide core domain 1)

Down-regulated or lower (33):
AGR2, AKT3, ALDH2, ALOX15B, AMIGO2, ANXA1, AZGP1, CCND2, CD200, CHRDL1, CNN3, DDX3Y, DUSP4, FZD7, IFRD2, ITM2A, LPL, MMP9, PDE4B, PELI1, PLA2G7, PLAU, PRSS23, SORL1, ST3GAL6,
TFF1, TGFBI, TMEM158, TRA2A, TRBC1, TUBB2A, TUBB6, ZNF91
